# Fumagillin

Organism: Homo sapiens
Source: Harmonizome dataset DeepCoverMOA Drug Mechanisms of Action
Set type: drug perturbation
Association: gene-small molecule associations by differential expression of gene following small molecule perturbation
Measurement: protein expression by mass spectrometry

A meroterpenoid resulting from the formal condensation of the hydroxy group of fumagillol with the carboxylic acid group of (all-E)-deca-2,4,6,8-tetraenedioic acid. Originally isolated from the fungus Aspergillus fumigatus, it is used for the control of Nosema infection in honey bees. (Chemical Entities of Biological Interest Ontology, CHEBI_48635)

High expression (100):
KMT2B, ITM2C, ITM2B, USP19, ADCY10, CCDC28A, HMOX1, ATAD2, ZNF239, CASKIN1, GPANK1, NR1D2, DUSP14, ATAD2B, RBIS, OBSL1, RBMXL2, DFFB, ZNF593, KCNAB2, AEN, TMEM134, ATP8B2, MRAS, F8,
ALPK3, TMLHE, GNL2, TIMM17B, TFDP2, IFT22, MYH7B, IFRD1, CCNDBP1, GDF15, RPP21, MAP2, SATB1, DDB2, ABCB6, FHIT, CPN1, DCHS2, DCLRE1C, RAB30, CNOT8, PDCD7, HSBP1, HCFC2, NQO1,
NOP53, DST, HBS1L, RITA1, PHLDA3, USP43, XAB2, MDM2, SLC2A3, NOSIP, CNTN1, PPHLN1, OSGIN1, RSL24D1, WDR53, PSMB9, DMWD, FDXR, RAP1B, CLSTN3, PMF1, SMARCA1, H3C1, RNASE4, FZD7,
GRTP1, BORCS6, MIPOL1, CEP83, COX10, TMEM248, GCLM, ASNSD1, CYP4F11, PEX16, GTF3C6, PLEKHO2, RAB29, ALKBH3, GCLC, PIR, NOP16, NLRC3, PTRHD1, GPRASP2, ACTR8, ING4, ARHGDIB, C8orf76, FAS

Low expression (100):
- PLEKHH2 (pleckstrin homology, MyTH4 and FERM domain containing H2)
- LIX1L (limb and CNS expressed 1 like)
- BMERB1 (bMERB domain containing 1)
- SARS1 (seryl-tRNA synthetase 1)
- ZNF428 (zinc finger protein 428)
- BHLHA15 (basic helix-loop-helix family member a15)
- FAM241B (family with sequence similarity 241 member B)
- ZNF460 (zinc finger protein 460)
- ZBTB45 (zinc finger and BTB domain containing 45)
- HIF1A (hypoxia inducible factor 1 subunit alpha)
- ATF6B (activating transcription factor 6 beta)
- STC2 (stanniocalcin 2)
- HEXIM2 (HEXIM P-TEFb complex subunit 2)
- RIOK3 (RIO kinase 3)
- BACH1 (BTB domain and CNC homolog 1)
- RTTN (rotatin)
- IGF1R (insulin like growth factor 1 receptor)
- MTA1 (metastasis associated 1)
- CHPF (chondroitin polymerizing factor)
- HOXB9 (homeobox B9)
- PRXL2A (peroxiredoxin like 2A)
- ALK (ALK receptor tyrosine kinase)
- TATDN2 (TatD DNase domain containing 2)
- BAG1 (BAG cochaperone 1)
- AAMP (angio associated migratory cell protein)
- RNF149 (ring finger protein 149)
- TRERF1 (transcriptional regulating factor 1)
- ITGB3BP (integrin subunit beta 3 binding protein)
- KCTD2 (potassium channel tetramerization domain containing 2)
- CDC42EP3 (CDC42 effector protein 3)
- SLC6A9 (solute carrier family 6 member 9)
- CCDC25 (coiled-coil domain containing 25)
- TMEM98 (transmembrane protein 98)
- MT2A (metallothionein 2A)
- CHTF8 (chromosome transmission fidelity factor 8)
- TENT5A (terminal nucleotidyltransferase 5A)
- AP1S2 (adaptor related protein complex 1 subunit sigma 2)
- TSR2 (TSR2 ribosome maturation factor)
- REX1BD (required for excision 1-B domain containing)
- EXPH5 (exophilin 5)
- AMACR (alpha-methylacyl-CoA racemase)
- TNFAIP1 (TNF alpha induced protein 1)
- HMGCR (3-hydroxy-3-methylglutaryl-CoA reductase)
- FOXRED2 (FAD dependent oxidoreductase domain containing 2)
- ZNF417 (zinc finger protein 417)
- ZCCHC24 (zinc finger CCHC-type containing 24)
- RMND5B (required for meiotic nuclear division 5 homolog B)
- HNRNPU (heterogeneous nuclear ribonucleoprotein U)
- TPCN1 (two pore segment channel 1)
- TLL2 (tolloid like 2)
- LAPTM4A (lysosomal protein transmembrane 4 alpha)
- CPA4 (carboxypeptidase A4)
- DIXDC1 (DIX domain containing 1)
- C6orf62 (chromosome 6 open reading frame 62)
- CEP70 (centrosomal protein 70)
- OSBPL7 (oxysterol binding protein like 7)
- THAP4 (THAP domain containing 4)
- AP5Z1 (adaptor related protein complex 5 subunit zeta 1)
- SLC38A9 (solute carrier family 38 member 9)
- MBOAT2 (membrane bound glycerophospholipid O-acyltransferase 2)
- FAM171B (family with sequence similarity 171 member B)
- PRR11 (proline rich 11)
- NDFIP1 (Nedd4 family interacting protein 1)
- OSTF1 (osteoclast stimulating factor 1)
- FAM110C (family with sequence similarity 110 member C)
- RNF141 (ring finger protein 141)
- FSTL3 (follistatin like 3)
- SLC12A5 (solute carrier family 12 member 5)
- FSD1L (fibronectin type III and SPRY domain containing 1 like)
- PCK2 (phosphoenolpyruvate carboxykinase 2, mitochondrial)
- AASDH (aminoadipate-semialdehyde dehydrogenase)
- TMEM126B (transmembrane protein 126B)
- TMCC1 (transmembrane and coiled-coil domain family 1)
- CDC25A (cell division cycle 25A)
- HERPUD1 (homocysteine inducible ER protein with ubiquitin like domain 1)
- SIK2 (salt inducible kinase 2)
- CNOT6L (CCR4-NOT transcription complex subunit 6 like)
- ZNF367 (zinc finger protein 367)
- DZIP3 (DAZ interacting zinc finger protein 3)
- CDCA3 (cell division cycle associated 3)
- SRP9 (signal recognition particle 9)
- UNC13D (unc-13 homolog D)
- ATP8B1 (ATPase phospholipid transporting 8B1)
- AMOTL1 (angiomotin like 1)
- N4BP2 (NEDD4 binding protein 2)
- RNF26 (ring finger protein 26)
- UBN2 (ubinuclein 2)
- DIAPH3 (diaphanous related formin 3)
- SPTLC2 (serine palmitoyltransferase long chain base subunit 2)
- ZDHHC2 (zDHHC palmitoyltransferase 2)
- SAYSD1 (SAYSVFN motif domain containing 1)
- PCLAF (PCNA clamp associated factor)
- WHAMM (WASP homolog associated with actin, golgi membranes and microtubules)
- GRAMD1A (GRAM domain containing 1A)
- SEPHS2 (selenophosphate synthetase 2)
- SH3BP1 (SH3 domain binding protein 1)
- SLC43A3 (solute carrier family 43 member 3)
- GPT2 (glutamic--pyruvic transaminase 2)
- CDCA4 (cell division cycle associated 4)
- BOD1L1 (biorientation of chromosomes in cell division 1 like 1)

Link: https://pubchem.ncbi.nlm.nih.gov/compound/6917655
